# AZD2858_COLO 205

Organism: Homo sapiens
Source: Harmonizome dataset Tahoe Therapeutics Tahoe 100M Perturbation Atlas
Set type: drug perturbation
Association: gene-drug perturbation associations by differential expression of gene following drug perturbation
Measurement: gene expression by RNA-seq

AZD2858 perturbation in COLO 205 cell line (Tahoe Therapeutics)

Increased expression (100):
- HSP90AA1 (heat shock protein 90 alpha family class A member 1)
- LMO7 (LIM domain 7)
- DNAJC15 (DnaJ heat shock protein family (Hsp40) member C15)
- FTL (ferritin light chain)
- HSPH1 (heat shock protein family H (Hsp110) member 1)
- INTS6 (integrator complex subunit 6)
- AKAP13 (A-kinase anchoring protein 13)
- RNF213 (ring finger protein 213)
- EPSTI1 (epithelial stromal interaction 1)
- SP100 (SP100 nuclear body protein)
- SYNE2 (spectrin repeat containing nuclear envelope protein 2)
- CYP3A5 (cytochrome P450 family 3 subfamily A member 5)
- MX2 (MX dynamin like GTPase 2)
- PARP14 (poly(ADP-ribose) polymerase family member 14)
- ZSWIM6 (zinc finger SWIM-type containing 6)
- RIGI (RNA sensor RIG-I)
- HSP90AB1 (heat shock protein 90 alpha family class B member 1)
- CTNNA1 (catenin alpha 1)
- SMAD3 (SMAD family member 3)
- GCLC (glutamate-cysteine ligase catalytic subunit)
- MX1 (MX dynamin like GTPase 1)
- DST (dystonin)
- NFAT5 (nuclear factor of activated T cells 5)
- TSHZ2 (teashirt zinc finger homeobox 2)
- GMDS (GDP-mannose 4,6-dehydratase)
- RAB7A (RAB7A, member RAS oncogene family)
- TMC5 (transmembrane channel like 5)
- PPP1R15A (protein phosphatase 1 regulatory subunit 15A)
- ASPH (aspartate beta-hydroxylase)
- UBC (ubiquitin C)
- IFIT3 (interferon induced protein with tetratricopeptide repeats 3)
- ANXA2 (annexin A2)
- POU2F2 (POU class 2 homeobox 2)
- PERP (p53 apoptosis effector related to PMP22)
- ITGA2 (integrin subunit alpha 2)
- IFIT2 (interferon induced protein with tetratricopeptide repeats 2)
- MAP7 (microtubule associated protein 7)
- HKDC1 (hexokinase domain containing 1)
- CATSPERB (catsper channel auxiliary subunit beta)
- TRIO (trio Rho guanine nucleotide exchange factor)
- TJP1 (tight junction protein 1)
- IGFBP3 (insulin like growth factor binding protein 3)
- RSAD2 (radical S-adenosyl methionine domain containing 2)
- SAMD9 (sterile alpha motif domain containing 9)
- TM4SF19 (transmembrane 4 L six family member 19)
- LCN2 (lipocalin 2)
- DNAJB1 (DnaJ heat shock protein family (Hsp40) member B1)
- SIK3 (SIK family kinase 3)
- SEPTIN9 (septin 9)
- GULP1 (GULP PTB domain containing engulfment adaptor 1)
- PKM (pyruvate kinase M1/2)
- DDX60 (DExD/H-box helicase 60)
- HSPD1 (heat shock protein family D (Hsp60) member 1)
- HSPA1B (heat shock protein family A (Hsp70) member 1B)
- DIAPH1 (diaphanous related formin 1)
- LRCH1 (leucine rich repeats and calponin homology domain containing 1)
- KYNU (kynureninase)
- STS (steroid sulfatase)
- SPATA13 (spermatogenesis associated 13)
- MAML2 (mastermind like transcriptional coactivator 2)
- HCN1 (hyperpolarization activated cyclic nucleotide gated potassium channel 1)
- SLC7A11 (solute carrier family 7 member 11)
- MCU (mitochondrial calcium uniporter)
- NPSR1 (neuropeptide S receptor 1)
- LYZ (lysozyme)
- PLSCR2 (phospholipid scramblase 2)
- TXNRD1 (thioredoxin reductase 1)
- OAS2 (2'-5'-oligoadenylate synthetase 2)
- IFIT1 (interferon induced protein with tetratricopeptide repeats 1)
- EIF2AK2 (eukaryotic translation initiation factor 2 alpha kinase 2)
- MYH14 (myosin heavy chain 14)
- MCL1 (MCL1 apoptosis regulator, BCL2 family member)
- BCL2L1 (BCL2 like 1)
- KTN1 (kinectin 1)
- POF1B (POF1B actin binding protein)
- ERBIN (erbb2 interacting protein)
- JAK1 (Janus kinase 1)
- ITGA6 (integrin subunit alpha 6)
- TOX3 (TOX high mobility group box family member 3)
- SIPA1L2 (signal induced proliferation associated 1 like 2)
- AREG (amphiregulin)
- IFI6 (interferon alpha inducible protein 6)
- NSMCE2 (NSE2 SUMO ligase component of SMC5/6 complex)
- GK (glycerol kinase)
- PCED1B (PC-esterase domain containing 1B)
- OAS1 (2'-5'-oligoadenylate synthetase 1)
- UBAP2 (ubiquitin associated protein 2)
- CDHR2 (cadherin related family member 2)
- RASAL2 (RAS protein activator like 2)
- NCEH1 (neutral cholesterol ester hydrolase 1)
- ENO1 (enolase 1)
- EPB41L1 (erythrocyte membrane protein band 4.1 like 1)
- LPP (LIM domain containing preferred translocation partner in lipoma)
- APOL1 (apolipoprotein L1)
- EXT1 (exostosin glycosyltransferase 1)
- RBM47 (RNA binding motif protein 47)
- KRT18 (keratin 18)
- IRS2 (insulin receptor substrate 2)
- HSPA8 (heat shock protein family A (Hsp70) member 8)
- ZHX2 (zinc fingers and homeoboxes 2)

Decreased expression (100):
HSP90B1, RNF43, RHOBTB3, RUNX1, P4HB, PTBP3, NDRG1, PARP4, TXNIP, SNTB1, AHI1, GOLGA4, SREBF2, GFPT1, DSCAM, PTMA, DNAJC3, ZMYM2, HSPA5, TOP2A, DIAPH3, RBM39, POLR2A, ARID4B, PTEN,
SBF2, RPS6, NRIP1, TNFRSF10B, P4HA1, B4GALT5, GRAMD2B, EHF, PABPC1, GAPDH, ZDHHC20, RNF149, CD46, SCD, UBR2, GPRC5A, MCTP2, MKI67, PRELID2, ACBD3, H1-0, TMPRSS4, GNAS, BHLHE40, PIK3C2A,
FNDC3A, TC2N, YEATS2, TTC3, CCNL1, TPT1, ATP1B1, TMEM51, RBPJ, PAN3, AKAP9, MBNL2, HBS1L, SMC4, KDM3A, RALGAPA2, TRIM2, PDK3, RBM25, NCOR1, HIF1A, STK24, TSC22D2, OGA, KMT2C,
MGAT5, RREB1, MORF4L2, TMEM263, RASSF6, PDIA3, GPBP1L1, SEC24D, UTY, AP3B1, CALU, RAD21, PRRC1, VPS13B, SEC31A, ERRFI1, ELF3, SPRED2, ACTN4, DHRS3, SLC12A2, AGAP1, SPG11, GBE1, LRBA
